Organism: Mus musculus
Source: Enrichr library Gene Perturbations from GEO
Set type: genes differentially expressed after knockdown, knockout, mutation or overexpression of the named gene
Resource: http://www.ncbi.nlm.nih.gov/geo/

Up-regulated or higher (370):
Abcb11, Abcb4, Abhd4, Acaa2, Acat1, Acbd4, Adgre5, Adh1, Adh4, Adh5, Ahsg, Akr1a1, Akr1c19, Akr1c20, Akr1c6, Alas1, Alb, Aldh1a1, Aldh1a7, Amacr, Anxa5, Ap1s1, Apoa1, Apoc2, Apoc4,
Apof, Aqp1, Arpc1b, Arsa, Atf5, Atox1, Atp5f1b, Atp5if1, Atp5mc3, Atp6v1f, Avpi1, Azgp1, B2m, Bhmt, Bhmt2, Blnk, Brd2, Bst2, C1qc, C3, C4bp, C8a, Calm2, Calr, Capzb,
Ccnd1, Cct5, Cd5l, Cd81, Cdk5rap3, Cdo1, Ces1c, Ces1g, Ces2e, Ces3b, Cfb, Chchd10, Chchd2, Cib1, Clec4f, Clic1, Clu, Cnih1, Coa3, Col18a1, Commd3, Comt, Cotl1, Cox17, Cox5a,
Cox6a1, Cox6c, Cox7a2, Coxfa4, Cp, Creld2, Crip2, Crot, Cs, Csad, Csrp2, Ctnna1, Ctsb, Ctsd, Ctsh, Ctsl, Ctss, Ctsz, Cyb5a, Cyp1a2, Cyp2d12, Cyp2d9, Cyp2e1, Cyp3a16, Cyp4a14,
Dbi, Dcn, Dhcr24, Dnajb11, Dnajc19, Dusp6, Echdc2, Echs1, Eef1a1, Ehd1, Eif3l, Eif4h, Elob, Elovl1, Entpd5, Ephx1, Erg28, Erp29, F11r, F12, Fabp1, Fabp2, Fam25a, Fau, Fbxo6,
Fmo5, Fth1, Ftl1, Gale, Gas6, Gcgr, Gdf15, Glud1, Glul, Gm6607, Gmnn, Got2, Gpd1, Gpx4, Grhpr, Grn, Gsn, Gsta1, Gsta2, Gstm1, Gstm2, Gstm3, Gstp1, Gulo, H2-Q10,
H2-Q2, H2-Q7, H2-T23, H2az1, H3c14, H3f3b, Hagh, Hao1, Hdhd3, Hint1, Hmga1, Hmgcl, Hmgcs1, Hnrnpa3, Hnrnpab, Hp, Hprt1, Hpx, Hsd17b2, Hsd3b7, Hsp90aa1, Hsp90b1, Hspa5, Ifi27, Ifi27l2a,
Ifi27l2b, Ifitm3, Igfbp1, Igfbp7, Iigp1, Inhbe, Itgb5, Itm2b, Junb, Jund, Klf2, Krt18, Krt8, Lamp1, Ldha, Ldlr, Lect2, Lgals1, Lgals3bp, Lgmn, Lhpp, Lmna, Lonp1, Lonp2, Lpl,
Lrg1, Lrrc58, Lsr, Lum, Ly6c2, Ly6d, Ly6e, Lyz1, Lyz2, Mad2l2, Manf, MARC2, Marco, Mbl2, Mcfd2, Mcm6, Mdh2, Mfge8, Mgrn1, Mgst1, Morf4l2, Mrpl20, Mrps28, Msrb1, mt-Co2,
mt-Nd4l, Mug1, Mug2, Mup4, Myh9, Myl12b, Myl6, Nmi, Neat1, Nenf, Nme2, Nr1h4, Nr2f6, Nudt7, P4hb, Pafah2, Paqr9, Pcna, Pdia3, Pdia6, Pepd, Perp, Pgam1, Pgcka1, Pglyrp2,
Phyh, Plin2, Plk3, Pnpla7, Rbp4, Polr2g, Polr2l, Pon1, Ppp1ca, Prdx1, Psen2, Pttg1, Rack1, Ran, Rarres2, Rer1, Rhoc, Romo1, Rpl10, Rpl11, Rpl12, Rpl15, Rpl17, Rpl19, Rpl22l1,
Rpl27, Rpl3, Rpl36al, Rpl36a, Rpl38, Rpl39, Rpl41, Rpl5, Rpl8, Rplp1, Rplp2, Rpn1, Rpn2, Rps12, Rps13, Rps16, Rps20, Rps23, Rps27a, Rps27l, Rps28, Rps29, Rps7, Rrbp1, Rsrp1, S100a10,
Sc5d, Sec61a1, Sec61b, Sec61g, Selenbp2, Selenof, Selenop, Sem1, Serf2, Serinc3, Serp1, Serpina3c, Serpina3j, Serpina3k, Serpina3m, Slc16a2, Slc22a1, Slc22a7, Mup1, Slc25a25, Slc25a5, Slc35b1, Slc39a4, Slc39a7, Slpi,
Snap47, Spcs1, Spp2, Sprr2a1, Sqstm1, Srebf1, Stmn1, Stra6l, Surf4, Syvn1, Tagln2, Taldo1, Tgfbi, Tgm2, Thyn1, Tmed10, Tmed3, Tmed9, Tmem109, Tmem176a, Tmem176b, Tmem53, Tmsb4x, Tnfaip8l1, Tpt1,
Trf, Trp53inp1, Tspan31, Ttr, Tuba1c, Tuba4a, Tubb2a, Tubb5, Ubb, Ubc, Ugt2b35, Ugt2b37, Ugt2b5, Urod, Vdac3, Wbp1, Wfdc2, Ywhah, Zfpm1

Down-regulated or lower (230):
A1bg, Aadac, Aass, Abcg5, Acaa1b, Acadvl, Acot1, Acox1, Acsl1, Adk, Agmat, Agt, Agxt, Ahcy, Aldh1l1, Aldh6a1, Aldoa, Aldob, Ambp, Amy1, Angptl4, Apoa2, Apoc1, Apoc3, Apoh,
Apol9b, Aqp8, Por, Arg1, Asgr1, Asl, Aspg, Ass1, Tat, Atp5f1c, Atp5f1e, Atp5pf, BC089597, Bnip3, Bphl, C4b, C8g, Ca3, Cd302, Ces1d, Ces1e, Ces1f, Cfhr2, Cfi, Cisd1,
Cmbl, Cmtm8, Coasy, Cpn2, Creb3l3, Cyp17a1, Cyp2a4, Cyp2a5, Cyp2b9, Cyp2c29, Cyp2c40, Cyp2c70, Cyp2d26, Cyp2j5, Cyp3a11, Cyp3a13, Cyp3a41a, Cyp3a44, Cyp4a31, Cyp4f14, Cyp4f15, Cyp7b1, Dcaf11, Ddi2, Ddt,
Dpyd, Ebp, Eci1, Eci2, Eif4ebp3, Ephx2, Etnppl, F10, F7, Fbp1, Fbxo31, Fetub, Fga, Fgb, Fgg, Fmc1, Fmo3, Fpgs, Ftcd, G0s2, Gabarapl1, Gadd45g, Gamt, Gcat, Gcdh,
Gchfr, Gls2, Gnmt, Got1, Gpcpd1, Gpi1, Gpt2, Gpx1, Grcc10, Gsta3, Gstk1, Gsto1, Gstt3, Gys2, H2-D1, Hacd3, Hal, Hamp2, Hba-a1, Hba-a2, Hbb-bt, Hc, Hgfac, Hpd, Hsd11b1,
Hspd1, Hyi, Inhca, Itih3, Itih4, Khk, Kng1, Kyat3, Lars2, Lpin1, Macrod1, Man2a1, Maob, Mat1a, Mcm10, Mcrip2, Mfsd2a, Mlycd, Mpnd, Mrpl14, Mst1, Mt1, Mt2, Mtarc1, Mup3,
Ndrg2, Ndufa5, Ndufb10, Ndufb9, Nfe2l1, Nnmt, Hrg, Nrg4, Pah, Paox, Park7, Pcx, Pecr, Pex11a, Pgrmc1, Pigr, Pipox, Plg, Plin5, Pomp, Proc, Psma5, Psma7, Psmb4, Psmd3,
Pxmp2, Qdpr, Qprt, Rab5if, Rdh7, Rida, Saa4, Sardh, Sds, Scap, Scd1, Sdr42e1, Selenbp1, Sephs2, Serpina1d, Serpina1e, Serpina6, Serpinf1, Serping1, Sfxn1, Sirt3, Slc22a26, Slc25a47, Slc27a2, Slc27a5,
Slc37a4, Slc38a3, Slc38a4, Slc3a1, Sord, St3gal5, Stard10, Sult1a1, Sult1d1, Sult2a2, Sult3a1, Sun2, Suox, Tgoln1, Thrsp, Tm7sf2, Tmbim6, Ttc39c, Uba52, Ugt1a6b, Uox, Upb1, Upp2, Uqcc3, Uqcr11,
Uqcrh, Urah, Uroc1, Vkorc1, Wfdc21

Gene set: Nrf1 KO mouse GSE35124 sample 2150
Study: GSE35124
